Organism: Homo sapiens
Source: Harmonizome dataset Tahoe Therapeutics Tahoe 100M Perturbation Atlas
Set type: drug perturbation
Association: gene-drug perturbation associations by differential expression of gene following drug perturbation
Measurement: gene expression by RNA-seq

Increased expression (100):
KRT17, GAPDH, AKAP13, DSCAM, ITGA2, BZW1, ERO1A, MYO1E, P4HA1, PABPC1, RIGI, VIM, FTL, EEF2, RPL37, OSBPL10, RNF149, HSP90AB1, CTNNA1, TNIP1, S100A10, ANXA2, TOP1, SET, MT2A,
HSP90AA1, RAD51B, GNPDA1, SLC12A2, MYH9, PHLDB2, ANKRD17, RPL7A, UBC, PTMA, IFIH1, ABCG1, RAB10, APLP2, DNAJC5, CSNK1A1, PKM, RPL23, KDM3A, BACE2, PPP1R15A, SMOC1, HSP90B1, ARHGAP21, HDLBP,
KMT2E, LOC112694756, PPP2R2A, HOOK2, ARID4B, STC1, ZNF292, ACTN4, RPS23, TCF12, EZR, LAMB3, ITPRID2, ABLIM1, SLC7A2, NECTIN4, RPLP1, UBR5, CANX, NIPBL, SVIL, RPL26, FOXO3, NDRG1, UBE2K,
RBM25, HNRNPC, EIF1, NEBL, UBR4, PPP6R3, RPLP2, CALM2, CDC73, NCOA3, PTPN1, TAX1BP1, PHF20L1, SMAD3, ATP11A, S100P, NCOR2, MGAT5, CCNI, HECTD1, BRD2, KYNU, PIAS1, RPL7, WAC

Decreased expression (100):
- NALF1 (NALCN channel auxiliary factor 1)
- COL6A3 (collagen type VI alpha 3 chain)
- CEMIP (cell migration inducing hyaluronidase 1)
- GBE1 (1,4-alpha-glucan branching enzyme 1)
- ADGRB3 (adhesion G protein-coupled receptor B3)
- MMAB (metabolism of cobalamin associated B)
- ARHGAP32 (Rho GTPase activating protein 32)
- STAT6 (signal transducer and activator of transcription 6)
- FN1 (fibronectin 1)
- SLC24A3 (solute carrier family 24 member 3)
- MUC16 (mucin 16, cell surface associated)
- TAS2R14 (taste 2 receptor member 14)
- AKAP12 (A-kinase anchoring protein 12)
- ADAMTS6 (ADAM metallopeptidase with thrombospondin type 1 motif 6)
- ABI3BP (ABI family member 3 binding protein)
- PLOD2 (procollagen-lysine,2-oxoglutarate 5-dioxygenase 2)
- MMP1 (matrix metallopeptidase 1)
- WARS1 (tryptophanyl-tRNA synthetase 1)
- HOMER1 (homer scaffold protein 1)
- BRIP1 (BRCA1 interacting DNA helicase 1)
- PITPNC1 (phosphatidylinositol transfer protein cytoplasmic 1)
- AGAP1 (ArfGAP with GTPase domain, ankyrin repeat and PH domain 1)
- CD55 (CD55 molecule (Cromer blood group))
- SIPA1L3 (signal induced proliferation associated 1 like 3)
- SLC5A3 (solute carrier family 5 member 3)
- MICAL2 (microtubule associated monooxygenase, calponin and LIM domain containing 2)
- DENND4A (DENN domain containing 4A)
- RUNX1 (RUNX family transcription factor 1)
- FRMD5 (FERM domain containing 5)
- NABP1 (nucleic acid binding protein 1)
- PDE3A (phosphodiesterase 3A)
- ERRFI1 (ERBB receptor feedback inhibitor 1)
- TPM4 (tropomyosin 4)
- GLIS3 (GLIS family zinc finger 3)
- GRB10 (growth factor receptor bound protein 10)
- ATP13A3 (ATPase 13A3)
- PTPRM (protein tyrosine phosphatase receptor type M)
- HDAC9 (histone deacetylase 9)
- DIAPH2 (diaphanous related formin 2)
- PFKFB4 (6-phosphofructo-2-kinase/fructose-2,6-biphosphatase 4)
- SHB (SH2 domain containing adaptor protein B)
- DHRSX (dehydrogenase/reductase X-linked)
- HIPK2 (homeodomain interacting protein kinase 2)
- ASAP1 (ArfGAP with SH3 domain, ankyrin repeat and PH domain 1)
- MED13L (mediator complex subunit 13L)
- PARD3 (par-3 family cell polarity regulator)
- ANTXR2 (ANTXR cell adhesion molecule 2)
- PLAUR (plasminogen activator, urokinase receptor)
- RORA (RAR related orphan receptor A)
- PSD3 (pleckstrin and Sec7 domain containing 3)
- NAMPT (nicotinamide phosphoribosyltransferase)
- PRKCA (protein kinase C alpha)
- MAST4 (microtubule associated serine/threonine kinase family member 4)
- KDM4C (lysine demethylase 4C)
- TANC2 (tetratricopeptide repeat, ankyrin repeat and coiled-coil containing 2)
- KATNBL1 (katanin regulatory subunit B1 like 1)
- HMGA2 (high mobility group AT-hook 2)
- TRIO (trio Rho guanine nucleotide exchange factor)
- MAML3 (mastermind like transcriptional coactivator 3)
- ANKRD11 (ankyrin repeat domain 11)
- EFNA5 (ephrin A5)
- ZSWIM6 (zinc finger SWIM-type containing 6)
- FNDC3A (fibronectin type III domain containing 3A)
- SIPA1L1 (signal induced proliferation associated 1 like 1)
- WASF2 (WASP family member 2)
- IGFBP3 (insulin like growth factor binding protein 3)
- KLF7 (KLF transcription factor 7)
- RRBP1 (ribosome binding protein 1)
- BCAR3 (BCAR3 adaptor protein, NSP family member)
- NEDD4L (NEDD4 like E3 ubiquitin protein ligase)
- INTS6 (integrator complex subunit 6)
- PRELID2 (PRELI domain containing 2)
- ABHD17C (abhydrolase domain containing 17C, depalmitoylase)
- LIMCH1 (LIM and calponin homology domains 1)
- EHBP1 (EH domain binding protein 1)
- PTPN12 (protein tyrosine phosphatase non-receptor type 12)
- CD44 (CD44 molecule (IN blood group))
- INPP4B (inositol polyphosphate-4-phosphatase type II B)
- AK1 (adenylate kinase 1)
- INHBA (inhibin subunit beta A)
- IL4R (interleukin 4 receptor)
- NPTN (neuroplastin)
- MAP4 (microtubule associated protein 4)
- ANXA1 (annexin A1)
- FER (FER tyrosine kinase)
- GATAD2B (GATA zinc finger domain containing 2B)
- SERPINE1 (serpin family E member 1)
- PAIP2 (poly(A) binding protein interacting protein 2)
- S100A6 (S100 calcium binding protein A6)
- UBE3C (ubiquitin protein ligase E3C)
- CFDP1 (chromatin remodeling protein CFDP1)
- LPP (LIM domain containing preferred translocation partner in lipoma)
- ARIH1 (ariadne RBR E3 ubiquitin protein ligase 1)
- VPS13C (vacuolar protein sorting 13 homolog C)
- PDE10A (phosphodiesterase 10A)
- SEPTIN10 (septin 10)
- MAML2 (mastermind like transcriptional coactivator 2)
- SMCHD1 (structural maintenance of chromosomes flexible hinge domain containing 1)
- SMURF2 (SMAD specific E3 ubiquitin protein ligase 2)
- ALCAM (activated leukocyte cell adhesion molecule)

Gene set: Sonidegib_NCI-H2122
Sonidegib perturbation in NCI-H2122 cell line (Tahoe Therapeutics)
